Organism: Homo sapiens
Source: BioGRID ORCS
Library: ICR (Immune Checkpoint Inhibitor) Targeted Library (CRISPRn, knockout, Cas9)
Format: Pool, positive selection
Genes scored: 248
Analysis: MaGeCK
Hit criterion: Score.2 (p-Value) < 0.05
Study: Frangieh CJ (2021), PMID 33649592

Hits (18):
- IFNGR2 (interferon gamma receptor 2): MaGeCK Score 0.000136
- IFNGR1 (interferon gamma receptor 1): MaGeCK Score 0.00101
- MDH2 (malate dehydrogenase 2): MaGeCK Score 0.00131
- TGFB1 (transforming growth factor beta 1): MaGeCK Score 0.00231
- RPSA (ribosomal protein SA): MaGeCK Score 0.00302
- EIF2S3 (eukaryotic translation initiation factor 2 subunit gamma): MaGeCK Score 0.00422
- MIA (MIA SH3 domain containing): MaGeCK Score 0.00544
- HLA-H (major histocompatibility complex, class I, H (pseudogene)): MaGeCK Score 0.00565
- JAK2 (Janus kinase 2): MaGeCK Score 0.00671
- FARSA (phenylalanyl-tRNA synthetase subunit alpha): MaGeCK Score 0.00905
- DNAJC9 (DnaJ heat shock protein family (Hsp40) member C9): MaGeCK Score 0.0111
- HLA-B (major histocompatibility complex, class I, B): MaGeCK Score 0.0166
- SOX4 (SRY-box transcription factor 4): MaGeCK Score 0.019
- GAA (alpha glucosidase): MaGeCK Score 0.0195
- PSAP (prosaposin): MaGeCK Score 0.021
- SDC3 (syndecan 3): MaGeCK Score 0.0214
- RACK1 (receptor for activated C kinase 1): MaGeCK Score 0.023
- UBC (ubiquitin C): MaGeCK Score 0.025

Screen: Tumor cell response to IFNgamma in primary melanoma cell line, Interferon gamma 1.0 ng/mL
Hit gene are those whose KO results in increased proliferation in the presence of IFNgamma compared to control cells
Cells: primary melanoma cell line (Melanoma Cell Line)
Setup: Cytokine exposure, 17 Days, Interferon gamma 1.0 ng/mL
Phenotype: cell proliferation
